Organism: Homo sapiens
Source: Harmonizome dataset Tahoe Therapeutics Tahoe 100M Perturbation Atlas
Set type: drug perturbation
Association: gene-drug perturbation associations by differential expression of gene following drug perturbation
Measurement: gene expression by RNA-seq

Increased expression (100):
- VMP1 (vacuole membrane protein 1)
- RPL19 (ribosomal protein L19)
- NDRG1 (N-myc downstream regulated 1)
- FTH1 (ferritin heavy chain 1)
- ITCH (itchy E3 ubiquitin protein ligase)
- RPL23 (ribosomal protein L23)
- ANKRD36C (ankyrin repeat domain 36C)
- RAB7A (RAB7A, member RAS oncogene family)
- CEMIP (cell migration inducing hyaluronidase 1)
- CEP250 (centrosomal protein 250)
- RARRES1 (retinoic acid receptor responder 1)
- CATSPERB (catsper channel auxiliary subunit beta)
- DTNA (dystrobrevin alpha)
- NRIP1 (nuclear receptor interacting protein 1)
- ITGA2 (integrin subunit alpha 2)
- GRB10 (growth factor receptor bound protein 10)
- LASP1 (LIM and SH3 protein 1)
- SRCIN1 (SRC kinase signaling inhibitor 1)
- GAPDH (glyceraldehyde-3-phosphate dehydrogenase)
- PDLIM5 (PDZ and LIM domain 5)
- IFI6 (interferon alpha inducible protein 6)
- PARP14 (poly(ADP-ribose) polymerase family member 14)
- CLTC (clathrin heavy chain)
- NCOA3 (nuclear receptor coactivator 3)
- STAT1 (signal transducer and activator of transcription 1)
- LPP (LIM domain containing preferred translocation partner in lipoma)
- MCL1 (MCL1 apoptosis regulator, BCL2 family member)
- RAD51B (RAD51 paralog B)
- RAB22A (RAB22A, member RAS oncogene family)
- TSC22D2 (TSC22 domain family member 2)
- SBF2 (SET binding factor 2)
- ENAH (ENAH actin regulator)
- BRD4 (bromodomain containing 4)
- ARIH1 (ariadne RBR E3 ubiquitin protein ligase 1)
- KTN1 (kinectin 1)
- ZFAND3 (zinc finger AN1-type containing 3)
- PNN (pinin, desmosome associated protein)
- USP53 (ubiquitin specific peptidase 53)
- ATXN1 (ataxin 1)
- ZSWIM6 (zinc finger SWIM-type containing 6)
- VEGFA (vascular endothelial growth factor A)
- GPRC5A (G protein-coupled receptor class C group 5 member A)
- JMJD1C (jumonji domain containing 1C)
- APP (amyloid beta precursor protein)
- AGAP1 (ArfGAP with GTPase domain, ankyrin repeat and PH domain 1)
- SP100 (SP100 nuclear body protein)
- KPNA4 (karyopherin subunit alpha 4)
- NTN4 (netrin 4)
- RPS6KA3 (ribosomal protein S6 kinase A3)
- DOCK5 (dedicator of cytokinesis 5)
- EIF2AK2 (eukaryotic translation initiation factor 2 alpha kinase 2)
- RBPMS (RNA binding protein, mRNA processing factor)
- RABGEF1 (RAB guanine nucleotide exchange factor 1)
- SRPK2 (SRSF protein kinase 2)
- SEPTIN9 (septin 9)
- INSR (insulin receptor)
- ANKRD12 (ankyrin repeat domain 12)
- ST3GAL1 (ST3 beta-galactoside alpha-2,3-sialyltransferase 1)
- LIMCH1 (LIM and calponin homology domains 1)
- VCL (vinculin)
- PATJ (PATJ crumbs cell polarity complex component)
- CEMIP2 (cell migration inducing hyaluronidase 2)
- CDH15 (cadherin 15)
- AHR (aryl hydrocarbon receptor)
- PPP6R3 (protein phosphatase 6 regulatory subunit 3)
- LUC7L3 (LUC7 like 3 pre-mRNA splicing factor)
- UBE2H (ubiquitin conjugating enzyme E2 H)
- ARID5B (AT-rich interaction domain 5B)
- NRP1 (neuropilin 1)
- FNDC3A (fibronectin type III domain containing 3A)
- CAB39 (calcium binding protein 39)
- PLSCR1 (phospholipid scramblase 1)
- ACSS2 (acyl-CoA synthetase short chain family member 2)
- KLF7 (KLF transcription factor 7)
- ITGB1 (integrin subunit beta 1)
- PRRC2B (proline rich coiled-coil 2B)
- SRRM2 (serine/arginine repetitive matrix 2)
- ABCC3 (ATP binding cassette subfamily C member 3)
- TRPC4AP (transient receptor potential cation channel subfamily C member 4 associated protein)
- MYO1B (myosin IB)
- RCOR1 (REST corepressor 1)
- SMG1 (SMG1 nonsense mediated mRNA decay associated PI3K related kinase)
- EFNA5 (ephrin A5)
- GBE1 (1,4-alpha-glucan branching enzyme 1)
- MYH9 (myosin heavy chain 9)
- RBM25 (RNA binding motif protein 25)
- RPS12 (ribosomal protein S12)
- IL1RAPL2 (interleukin 1 receptor accessory protein like 2)
- UBAP1 (ubiquitin associated protein 1)
- LRRFIP1 (LRR binding FLII interacting protein 1)
- LARP4B (La ribonucleoprotein 4B)
- MSI2 (musashi RNA binding protein 2)
- YAP1 (Yes1 associated transcriptional regulator)
- TTC17 (tetratricopeptide repeat domain 17)
- ATP9A (ATPase phospholipid transporting 9A)
- CUL3 (cullin 3)
- SHANK2 (SH3 and multiple ankyrin repeat domains 2)
- EPAS1 (endothelial PAS domain protein 1)
- MCU (mitochondrial calcium uniporter)
- GALNT18 (polypeptide N-acetylgalactosaminyltransferase 18)

Decreased expression (100):
- ERBB2 (erb-b2 receptor tyrosine kinase 2)
- HSPA5 (heat shock protein family A (Hsp70) member 5)
- ALCAM (activated leukocyte cell adhesion molecule)
- NAMPT (nicotinamide phosphoribosyltransferase)
- HSP90AA1 (heat shock protein 90 alpha family class A member 1)
- CALM1 (calmodulin 1)
- AHNAK (AHNAK nucleoprotein)
- SCD (stearoyl-CoA desaturase)
- CCND1 (cyclin D1)
- NEDD4L (NEDD4 like E3 ubiquitin protein ligase)
- ZMYND8 (zinc finger MYND-type containing 8)
- BIRC3 (baculoviral IAP repeat containing 3)
- IGFBP5 (insulin like growth factor binding protein 5)
- EHMT1 (euchromatic histone lysine methyltransferase 1)
- SDC4 (syndecan 4)
- CYP1B1 (cytochrome P450 family 1 subfamily B member 1)
- CANX (calnexin)
- ELF3 (E74 like ETS transcription factor 3)
- KAZN (kazrin, periplakin interacting protein)
- HIF1A (hypoxia inducible factor 1 subunit alpha)
- NFKBIA (NFKB inhibitor alpha)
- MT2A (metallothionein 2A)
- S100A8 (S100 calcium binding protein A8)
- SERPINB3 (serpin family B member 3)
- SERPINB4 (serpin family B member 4)
- ANXA2 (annexin A2)
- ACACA (acetyl-CoA carboxylase alpha)
- NEBL (nebulette)
- SERPINA3 (serpin family A member 3)
- ERGIC1 (endoplasmic reticulum-golgi intermediate compartment 1)
- KLF6 (KLF transcription factor 6)
- CALM2 (calmodulin 2)
- MSMO1 (methylsterol monooxygenase 1)
- MBOAT2 (membrane bound glycerophospholipid O-acyltransferase 2)
- SLC38A1 (solute carrier family 38 member 1)
- SMIM14 (small integral membrane protein 14)
- JUN (Jun proto-oncogene, AP-1 transcription factor subunit)
- LMAN1 (lectin, mannose binding 1)
- ZC3H11A (zinc finger CCCH-type containing 11A)
- ITFG1 (integrin alpha FG-GAP repeat containing 1)
- XBP1 (X-box binding protein 1)
- ACSL1 (acyl-CoA synthetase long chain family member 1)
- TRAPPC9 (trafficking protein particle complex subunit 9)
- GPHN (gephyrin)
- HNRNPU (heterogeneous nuclear ribonucleoprotein U)
- ARL6IP1 (ARL6 interacting reticulophagy regulator 1)
- LONP2 (lon peptidase 2, peroxisomal)
- SDCCAG8 (SHH signaling and ciliogenesis regulator SDCCAG8)
- H1-0 (H1.0 linker histone)
- GPC5 (glypican 5)
- BCAS1 (brain enriched myelin associated protein 1)
- TSC22D1 (TSC22 domain family member 1)
- SHROOM3 (shroom family member 3)
- TFRC (transferrin receptor)
- ZBTB16 (zinc finger and BTB domain containing 16)
- RAB1B (RAB1B, member RAS oncogene family)
- RAD21 (RAD21 cohesin complex component)
- FBXO32 (F-box protein 32)
- NCAM2 (neural cell adhesion molecule 2)
- DDX27 (DEAD-box helicase 27)
- NIPBL (NIPBL cohesin loading factor)
- IER3 (immediate early response 3)
- PIK3R3 (phosphoinositide-3-kinase regulatory subunit 3)
- DDX17 (DEAD-box helicase 17)
- ZNF217 (zinc finger protein 217)
- DSPP (dentin sialophosphoprotein)
- IFNGR1 (interferon gamma receptor 1)
- YWHAB (tyrosine 3-monooxygenase/tryptophan 5-monooxygenase activation protein beta)
- TC2N (tandem C2 domains, nuclear)
- PTPRN2 (protein tyrosine phosphatase receptor type N2)
- RUNX1 (RUNX family transcription factor 1)
- RTF2 (replication termination factor 2)
- DCAF5 (DDB1 and CUL4 associated factor 5)
- TNFAIP3 (TNF alpha induced protein 3)
- YWHAZ (tyrosine 3-monooxygenase/tryptophan 5-monooxygenase activation protein zeta)
- RAB14 (RAB14, member RAS oncogene family)
- TPCN1 (two pore segment channel 1)
- CALCOCO2 (calcium binding and coiled-coil domain 2)
- RREB1 (ras responsive element binding protein 1)
- NRCAM (neuronal cell adhesion molecule)
- SOD2 (superoxide dismutase 2)
- NAALADL2 (N-acetylated alpha-linked acidic dipeptidase like 2)
- GRHL2 (grainyhead like transcription factor 2)
- GSE1 (Gse1 coiled-coil protein)
- LDHA (lactate dehydrogenase A)
- KDM3A (lysine demethylase 3A)
- PDE4D (phosphodiesterase 4D)
- NFKBIZ (NFKB inhibitor zeta)
- NFKB1 (nuclear factor kappa B subunit 1)
- NFIA (nuclear factor I A)
- PRLR (prolactin receptor)
- PGK1 (phosphoglycerate kinase 1)
- HSPH1 (heat shock protein family H (Hsp110) member 1)
- NFE2L2 (NFE2 like bZIP transcription factor 2)
- CXCL8 (C-X-C motif chemokine ligand 8)
- SEMA4B (semaphorin 4B)
- PRKDC (protein kinase, DNA-activated, catalytic subunit)
- SLC2A14 (solute carrier family 2 member 14)
- LITAF (lipopolysaccharide induced TNF factor)
- CAPRIN1 (cell cycle associated protein 1)

Gene list: Citalopram (hydrobromide)_BT-474
Citalopram (hydrobromide) perturbation in BT-474 cell line (Tahoe Therapeutics)
